Organism: Homo sapiens
Source: Enrichr library LINCS L1000 Chem Pert Consensus Sigs
Set type: genes differentially expressed after treatment with a drug or compound
Resource: https://maayanlab.cloud/sigcom-lincs/#/Download

Up-regulated or higher (241):
BBOX1, MFAP2, PRR16, UCP2, TSC22D3, SNAI2, SCRG1, HAS1, NEBL, FARP1, OGFRL1, SAT1, PAK1, CDK18, EGFL6, CD55, RRAGD, CCNB1IP1, PAMR1, PGGHG, PNKP, RGCC, PDLIM4, STC2, RGS10,
LOX, GATA3, ARHGEF10, AMDHD2, CIB1, ARHGEF2, MT1G, EVA1B, CHMP2A, PITPNC1, QDPR, CLDN3, MME, NAMPT, SLC67A1, RGS4, MNAT1, MT1HL1, TRIP6, PTGS2, HMGA1, MYLK, SLC39A4, RPS4Y1, EVI2A,
HCFC1R1, DDIT3, MTHFD2, INHBA, TNNT1, POSTN, SLC16A6, CRISPLD2, CXCL3, ARMCX2, RGS13, MYC, PTX3, HERPUD1, ARMCX6, METRN, EREG, CDKN2C, MT1M, GRIA2, ZFAND1, SLC1A1, RCAN1, HEY1, VEGFA,
PRR7, ASPN, ARPP19, DUSP2, SCG5, CA4, PTN, ACP5, ANOS1, MAMLD1, GCG, RGS1, KRT19, KRT17, PCOLCE, PDZRN3, MLPH, CBS, ETS2, PXMP2, PSPH, OXTR, CD81, CCL4, CXCL12,
ZDHHC4, APOLD1, CCN3, HAS2, PLEKHB1, PLAUR, PROM1, IFITM2, EIF4EBP1, MAGEA3, UGT2B28, EGR1, NFIL3, VCAM1, CAPG, SFRP1, CHI3L1, BHLHE41, NTRK2, FST, ID1, ID3, MAPKAPK5, PHLDA1, BDH2,
ENPP2, HBEGF, IVNS1ABP, MT1F, SOX9, TIMP3, JCHAIN, MT1X, MT1E, FOXG1, PLAT, CRYAB, PHGDH, IL17RB, PCGF2, SERPINE1, NUPR1, TMT1A, CYBRD1, TSPAN4, NNMT, HSD11B2, SERPINA1, BCL2A1, SHMT2,
KRT7, GREM1, LIF, KRT16, CCN1, TOM1L1, MSRB2, MT1H, PLIN2, TGFB1I1, GDF15, PHLDA2, GFPT2, PPP1R15A, COL6A2, BCAR3, TOX, HPCAL1, CEBPG, NES, ENO2, CLDN4, KLF6, FBN2, FKBP10,
GADD45B, DENND2D, RUBCNL, PLPP3, GPM6B, NREP, KLF2, PHYH, IFITM3, SIGIRR, ABHD11, GADD45A, IFITM1, MACROD1, RPA3, RRAS2, CHI3L2, ASNS, MT2A, VAMP4, FOSL2, IL6, CRABP2, CA2, COL11A1,
CTSH, OXA1L, MET, TMEM176A, CUTA, CCN2, CRIP1, RFTN1, BMP2, CXCL14, ALDH6A1, F3, SH3BGR, MAGEA6, IMPDH2, CXCL2, SPRY2, PLSCR3, LTF, TRAF4, FBP1, TIMM9, CDHR5, PCK2, LUM,
ADIRF, DDIT4, ARMCX3, ATF3, SORBS3, LRRC17, CXCL8, PODXL, WIPI1, KDELR3, OLFM4, FTH1, SCUBE2, DOK5, JUN, FAM107A

Down-regulated or lower (248):
RXRA, SPEN, TMEM70, GNG11, KMT5B, DDX3X, BRD8, CKS2, DPYSL3, CNOT4, NACC2, GLCE, STAR, HOPX, NR0B1, PPP2R5E, HSPA1A, SMC1A, VCL, GPX2, MNDA, C7, KPNA2, LBH, HMGCS1,
MSANTD2, FBXO21, SPINK2, DEGS1, HSPB8, KLK8, ME1, AGR2, BAZ1A, WT1, TGFBR2, GLB1L2, TGFBR3, CAV2, PAEP, C2CD2, PEG3, DNAJA1, GALNT2, FCER1A, SC5D, ACAD8, CPSF6, SORL1, SACM1L,
IRS2, ABCC5, ITGB1BP1, BST2, TRIM16, NBEA, LPIN1, PPIF, BTBD3, SRC, ATP10D, CNOT6, KCTD5, FNBP1, TASOR, ADAM23, AKR1C1, HOXC6, AMACR, MEIS1, CHGB, CAV1, CSTA, IL1R1, BCLAF1,
HMOX2, TOX3, TNFSF10, CRYBG3, ROBO1, UBE4A, NCAM1, GALNT3, KLHDC8A, PIGG, ZCCHC14, CUL3, JAK1, IKZF1, LYPD1, ANGPT1, SLC12A2, SFPQ, SORBS1, IFI27, CAB39, NUP50, NR2F6, LYST, HHEX,
RBBP6, TFPI, SNRNP25, ADIPOR2, USP9X, S100A9, C3, APOB, FASTKD5, SLC30A1, PMM2, FGFBP1, CYCS, PDZD2, SQLE, CLDN1, APOH, KMT2A, MSH6, ST6GAL1, NEMP1, CCND3, CSF1R, LAPTM4B, DBI,
CERK, CRK, BASP1, KIF20A, DPYD, DAAM1, FILIP1L, KLK11, TBC1D8, ALB, KRT13, WASHC4, DNM1L, KLK10, RNF6, CANT1, NPTX2, KHDC4, RABEP2, ELP1, AKAP7, SMC2, ADGRG2, KIAA0753, GOLGA8A,
ANXA1, PPP2R1B, OLFM1, KEAP1, NEFH, HAL, OPN3, DEFB1, FOXO1, ZFC3H1, EDRF1, NPTN, ALDH3A1, CLC, ATF5, HIPK1, AFF1, HACD3, MICAL3, AURKA, SRGAP2, GABRE, CFH, RUNX3, RRM2,
FAM13B, EIF5A, HERC6, TUBB2A, HSPA8, VPS4B, TARP, TUBB4B, INA, AKR1B10, PNMA1, CST4, GLG1, PERP, MTUS1, S100A8, CST1, ARHGDIB, DLK1, CCNF, PPP3CA, SKP2, TOR1B, FAM3C, TMX4,
PVALB, PRKAR2B, RESF1, CCNB1, RSRP1, IPO13, IFI16, CES1, CDC25A, ATP5F1B, RAB5IF, CEACAM6, PRKCB, DYNLL1, FEN1, TRIM14, ASPM, RBPMS, TUBB3, MKKS, CKAP2, TLE4, APLP2, VCP, NXF1,
FBXO28, PLK1, CPD, PCF11, HLA-DQA1, CDK13, NOP56, NDUFA8, TM4SF4, FHOD3, ALDH1A1, ANKRD10, CUL1, SEC16A, FAM111A, HMMR, BIK, TES, FAT2, CRYBG1, TRIM52, PBX3, CILP

Gene set: KU-C104486
